Organism: Homo sapiens
Source: Enrichr library Table Mining of CRISPR Studies
Set type: hits from tables of published CRISPR screens

Genes (12):
CHM, RPGR, RS1, PDE6B, CNGA3, CEP290, RPE65, MERTK, MYO7A, RLBP1, ABCA4, CNGB3

Set: Irds therapies retinal trials inherited, PMC6770110 (Table1)
Study: PMC6770110
